Set: RPI-1 1749978 human GSE49414 sample 3173
Species: Homo sapiens
Database: Enrichr library Drug Perturbations from GEO
Study: GSE49414
Set type: genes differentially expressed after treatment with a drug or compound
Resource: http://www.ncbi.nlm.nih.gov/geo/

Up-regulated or higher (286):
ABCB9, ABHD4, ABHD8, ACAA1, ACTA2, ACTG1, ADAP2, ADAT3, AKR1C3, ANAPC16, ANG, ANKDD1A, ANKRA2, ANKRD10, ANKRD46, ARHGEF3, ARID5B, ARL3, ARV1, ATG5, ATP6V1E2, AVPI1, AXIN2, B3GAT3, BCDIN3D,
BFSP1, BGN, BLVRB, BORCS7, BTG2, C12orf76, C14orf93, C19orf25, C6orf52, C9orf152, CADM1, CAPN5, CASTOR3P, CCN2, CDKL3, CDKN1A, CDKN1C, CDS1, CDT1, CEBPD, CENATAC, CENPQ, CEP72, CHCHD7, CHMP1B,
CHST15, CLK1, CLK4, CMTM8, CNNM3, COA5, CREBZF, CSRNP1, CTIF, CTSO, CXADR, CYB5D2, CYBRD1, CYP2U1, CYP46A1, CYP4V2, DCAKD, DCXR, DDN, DEDD2, DHRS7, DICER1-AS1, DIDO1, DISP1, DLL1,
DNAAF3, DNAJB2, DNAJB4, DPM3, EGR1, EID2, ELMOD2, ELOVL4, ERVK3-1, ETFRF1, EVI5L, FAM43A, FAM53C, FAM89B, FBXL15, FBXL8, FBXO15, FUCA1, GABARAPL1, GADD45A, GJC2, GLIPR2, GPC1, GRAMD4, GSTA4,
GUCA1B, H1-2, H2AC20, H2AC6, H2AC8, H2BC12, H2BC5, H2BC8, H3-3B, H3C10, H3C4, H3C7, H3C8, HDDC3, HDHD3, HES6, HINT2, HMGCL, HS1BP3, HSD11B1L, HSPA1B, ID3, IDNK, IER5L, IFNGR1,
IGFBP7, IGFLR1, IL10RB, IL11, IMPA2, INKA2, INTS6-AS1, IRF7, IRF9, JAG1, JPT1, JUND, KLHL24, KRCC1, LACTB2, LDAF1, LEFTY1, LETMD1, LINC00324, LMCD1, LOC100287837, LOC100506548, LOC284023, LOC730236, LOC93622,
LXN, LYPD1, MCRIP1, MED19, MEF2D, MEIG1, MEPCE, METRNL, METTL25B, MEX3B, MFGE8, MIB2, MICA, MIR22HG, MKNK2, MPPE1, MRPL49, MXD4, MYOM2, MYPOP, NAA80, NHERF1, NINJ1, NMNAT1, NMRK1,
NPRL2, NR1H3, NUDT18, OCEL1, OR2A9P, OSGIN1, OXLD1, PEX39, PHLDA3, PIAS4, PIK3IP1, PITHD1, PLCD1, PLPP5, POLR3GL, PPM1D, PPP3CA-DT, PRG2, PRKAB2, PRMT2, PSPN, RAB40C, RALGPS1, RBM17, REEP6,
RETREG2, RETSAT, RGS2, RHBDD2, RHBDF1, RILPL1, RNA18S5, RNA28S5, RNF170, RPL28, RPP25L, RRAD, SAT1, SCAND1, SERPINC1, SERPINI1, SERTAD1, SESN1, SGSH, SHFL, SIPA1L2, SIRT4, SIRT7, SLC12A4, SLC25A42,
SLC46A3, SLC9A3-OT1, SMAD6, SNORD25, SPATA2L, SPTSSA, SSPN, STAT2, SYT11, TBC1D16, TENT5A, TENT5C, TINF2, TLCD3B, TLR5, TM7SF2, TMEM116, TMEM134, TMEM169, TMEM175, TMEM179B, TMEM187, TMEM31, TMEM42, TMEM91,
TNFAIP1, TP53I13, TP53INP1, TRADD, TRAPPC2B, TRIM2, TRIM61, TRIM68, TRIM69, TST, UCN, URB1-DT, USP11, VAMP5, VASN, VGF, VMO1, VPS37D, WFS1, XPC, YJU2B, YPEL1, YPEL3, ZBED11, ZBTB17,
ZFAND2B, ZFP90, ZFPM1, ZNF250, ZNF425, ZNF503, ZNF512, ZNF524, ZNF581, ZNF672, ZSWIM6

Down-regulated or lower (314):
C12orf75, FJX1, RAP1GDS1, SH2D5, FLNC, SMYD2, PMM2, MYOF, MLKL, LRMDA, TGM2, SLC35G1, XPO6, CALU, NT5DC2, NIP7, NOLC1, ADRB2, HACL1, TPK1, VPS52, YARS1, KRTAP2-3, KLHDC4, NLRP3,
EIF4EBP1, CYP4F11, LPXN, LRFN4, TSEN15, KLF2, USP13, LMNA, LETM2, GCNT3, NPM3, DIAPH2, FGF2, F3, DHX33, KRT7, EREG, ARAP1, MOK, CTPS1, GLYCTK, WDR43, CYP24A1, ADAMTS6, UGT2B7,
PA2G4, ARHGDIB, RRP15, KCNK3, SUCLG2, TM4SF19, MLPH, DOCK5, STRA6, QPRT, OAF, MRTO4, SHISA2, CDK6, FASTKD2, EMP1, PIEZO1, EMG1, TERC, ABCC4, EPB41L2, CLDN16, HAVCR1P1, CCL2, SLC38A1,
GJB2, MYO5A, MAPK13, SUSD1, MSRA, TTC27, SMYD3, ADORA2B, NUP107, ITPR3, OTUB2, INPP4B, SNORD31, SUPT5H, RPF2, PLAU, SLC17A3, FERMT1, SMAD3, FAH, SH2B3, S100A2, RAB3IL1, ATL3, SYTL3,
CENPW, MCOLN2, STC2, IL27RA, PHF19, TTF2, CORO2B, FAM167A, CA12, SLCO2B1, ALG9, CBS, PDIA5, WDR77, SNORD36A, PRORP, IGFBP4, MYBBP1A, CD44, ADAMTS1, ITGB5, RABL3, PUM3, WWTR1, TNS1,
SLC25A46, SCARB1, RHEX, HAUS7, CCNA1, LARS1, GOLGA3, RPP40, AOX1, MOCOS, PRKCE, EXOSC5, TMEM62, SLC20A1, KCNS1, QTGAL, CDA, ATP5MC1, ETV4, NAV3, HIBCH, SLIRP, SKIC8, PSME4, PCCB,
FAM171A1, NSMAF, ADCY3, PIF1, CSF2, ELL2, ROR1, ANAPC15, WDR12, FOSL1, CFAP251, CAV1, TBCD, UQCRC2, TNF, TMEM163, DARS2, DTD1, POLR1G, GALNT6, RGS4, SERPINB7, CYP1B1, TXNRD2, KPNB1,
GHDC, ETS1, SCD, STYXL1, AGPAT4, NOL8, TMBIM4, SLC7A5, NTNG1, NUP188, SLC1A5, BZW2, ARHGAP19, TRIB3, NAP1L4, SERPINE1, NCEH1, ENC1, ALKBH8, LAS1L, AKR1B10, STK36, ARL4C, DKC1, RRM2,
HNRNPD, SLC35G2, LRRC61, FRMD4A, NOPCHAP1, SOAT1, DCBLD2, ATAD3A, TWNK, SNORA62, IKBKE, WDR4, MYEOV, NOP14, NEXN, TRIM55, ENG, LCP1, DOCK2, PHLDA1, THSD4, HYAL3, RABL6, SLC45A3, UBASH3B,
MT1G, NRAS, XPO4, PITRM1, MAPKAPK3, PTGIS, PRPF8, PGM2, GPR68, HDGF, APCDD1L, DPYSL3, MTHFD1, GMDS, PFAS, IPO4, PACS1, SFXN2, VCAN, ITFG2, ALPK2, BIRC3, MORN2, TM4SF18, CCDC86,
MARS1, SP140, DIAPH1, GARS1, COQ3, KCNMA1, LRRN4, KIF20B, NT5E, RRP12, MSANTD3, MYH9, DLEU2L, SRM, BCLAF1, CHD1L, CXCL1, RBM4B, SLC5A6, RIMS2, ELFN2, TFB2M, PLD6, DDX46, SFN,
WARS1, TLN2, IGFBP3, CAPN2, TXNIP, ZNF385D, G0S2, SNORD14C, GPATCH4, HJURP, UBP1, DDX21, LDLR, NME1, PLEKHG4, IVD, FOCAD, FAM120A, XYLB, CCND1, PTPRB, CCDC9B, SLCO4A1, S100A3, CLN6,
PTPRG, IRAK1, BAIAP2L2, DCDC2, PPRC1, SNORD30, XPOT, KIAA1549L, VEGFC, PPP1R14B, CDH4, ARHGAP22, RRS1, FLG
